# CD300LB

Organism: Homo sapiens
Source: Harmonizome dataset LINCS L1000 CMAP CRISPR Knockout Consensus Signatures
Set type: gene perturbation
Association: gene-gene associations by differential expression of gene A following perturbation of gene B
Measurement: gene expression by L1000 assay

CD300 molecule-like family member b. CD300LB is a nonclassical activating receptor of the immunoglobulin (Ig) superfamily expressed on myeloid cells (Martinez-Barriocanal and Sayos, 2006 [PubMed 16920917]).[supplied by OMIM, Mar 2008] (NCBI Entrez Gene Database, 124599)

Increased expression (249):
LTF, CA2, DNAJA3, SLC15A2, CSTA, HBD, CXCL12, UCHL1, ADO, BEX1, FGFR3, MSMB, CXCL9, FABP5, XIC, ATP6V1D, PAN2, NPY1R, FGF13, AKR1C3, IDO1, CDC20, GOLGA8A, TFEC, CPA3,
LGALS2, BTK, CHI3L1, BANK1, LRP2, VCAM1, GALC, TPSAB1, CXCL13, NID2, LEF1, GJA1, APOBEC3G, FABP4, HBB, ANPEP, RGS4, STC2, S100A8, PROM1, NTS, GZMK, CD38, HOPX, EAF2,
NMU, SSPN, LRRC17, ALDH1A1, BASP1, TMEM158, HLA-DMB, TNFAIP6, MT1F, NUSAP1, GNG11, SERPINA1, DYNLL1, FASN, FGL2, GATM, CCL19, MS4A3, RPL10, CKS2, MNDA, GZMA, VAMP1, ITGAE, LXN,
RPA3, ITGB3BP, DMTF1, TRIB2, ALG6, EPS8, RPS5, SELL, S100A9, HIC2, LPAR1, FKBP1B, SERPINE2, LRP8, PRKAR2B, COCH, ID1, KRT5, AHSP, ZNF652, EMC7, SPOCK1, RASGRP2, SORD, NOTCH2NLA,
HLA-DOB, VCAN, CHAC1, ABCC4, ANKMY2, PHACTR2, P2RX5, HDDC2, GLRX, COMMD10, PLCB1, STEAP1, FRZB, ASNS, TMEM126B, LAMP5, CD36, SKAP2, CDKN3, H2AC6, SEMA6A, CEP15, SLC26A2, GLA, CD48,
RSL24D1, EGLN3, RGS16, GPR18, ABHD10, GZMB, RASGRP1, ADAM19, SFN, GULP1, KCNJ16, PTTG1, CRISP3, PI3, SKIC8, NXT2, NDUFB5, SNAP25, CPVL, IGF2BP3, CLDN10, LDHB, CX3CR1, CD320, LDB2,
ASRGL1, PRIM1, SLC30A1, EMP3, PCSK6, CPB1, TBC1D9, PGF, APOC1, FMO1, CSF2RB, ASPH, EGR2, RSU1, P2RY14, CLEC10A, CYB5R4, KYNU, SEPHS1, COX7B, SLC4A4, FZD2, SCAND1, LAMC1, SCGB1D2,
CLU, NAV3, LDOC1, HK2, LST1, CSRP3, HHEX, EIF2S1, PRSS3, FCRL2, DDX21, ECM2, TCF4, FSTL1, CXCL14, EXTL2, JCHAIN, GTPBP8, DEPTOR, PIGB, ANKRD10, VAV3, PLK1, MRPL40, PLBD1,
NUDT11, SMYD2, TBC1D9B, HERPUD1, METTL5, SLC16A1, POLE2, FCER1A, PHLDA1, TSPO, ANKRD49, EVI2A, KRT10, SAR1B, LDLRAD4, NNMT, TNS3, RPL26L1, TMSB15A, OGFOD3, CLEC4A, PPP2R3C, TMEM243, LRRC37A3, HEBP2,
DNAJC15, TPK1, STX7, NUP43, ELOVL5, PPM1H, RNASE6, PLXNC1, KCNJ8, GGH, MUC5B, COXFA4, GPR65, CXCL10, BAZ1A, LRRC40, TBPL1, HNMT, COMMD8, QPCT, ITPR1, GSTP1, CYB5A, GGT1

Decreased expression (250):
METRN, HSPB1, MX1, ACKR3, ISG15, MMP10, IFIT1, EIF1AY, IGFBP2, EFNA1, JMJD6, RNPS1, KLF6, DSP, FABP1, RPS4Y1, IFI6, ACAT2, BMP2, IFI44, IFIH1, IFITM1, NUDT9, HPD, QPRT,
FUS, CLTB, U2AF1, KLF9, PIEZO2, BST2, HSPA1A, AUTS2, SLC43A3, RFTN1, SLC39A8, CDH1, LGALS3BP, CD9, HLA-DQA1, MYO6, CXCL1, KDM5D, MX2, LRRFIP1, MPDZ, IFI27, UGT2B4, BAX, BMP4,
SLC22A1, CPS1, PDCD4, SYBU, FXYD5, L1CAM, NEDD9, IFIT3, OAS3, LGALS4, SFTPA2, ABAT, NAV2, SORL1, PRUNE2, TCIM, SYNM, HERC5, C9, IFITM3, STAT3, USP18, STAB1, C4BPB, DST,
TNIP1, DDX3Y, KLK10, CRABP2, NAT1, GAB2, PSMB8, GATA6, TWF2, DNAJB2, F2RL1, AHNAK2, NSG1, LAMB3, TACC2, MTUS1, INSR, SP110, ERBB2, GBP2, PLOD3, ELN, IRX5, ALDOC, DHRS2,
HERC6, CDA, NUP62, TMBIM1, NPR1, MCAM, MACF1, RNF167, IFITM2, LAMP3, CYP3A4, MMP19, SLC12A2, SULT2A1, OASL, CRLF1, ETNPPL, ASS1, NSMF, BPHL, INHBA, IL1RN, RIPK4, MTCH1, AFF1,
ADGRG6, THEMIS2, IFRD2, RAMP1, LIMCH1, NR1D2, TUBB2B, MVP, THBS2, ADAR, PBX3, SIK1, AFM, H1-0, NVL, BMERB1, AK1, HNRNPA0, NKX2-1, TNFAIP3, ERAP2, BAG1, CXADR, NELL2, ODAM,
CARD10, COLEC12, CACNA2D2, PTGES, FKBP5, SORBS1, PCBP4, ALDH1A3, PACSIN2, PDIA3, FAIM, HIP1, RPS6KA1, CRIP1, LMNA, PNPLA3, NYNRIN, GPRC5A, LCP1, F9, USP47, CALB1, BTG3, AOPEP, OAS2,
ZCCHC2, HSPA4L, USP9Y, PAEP, SEMA3B, TICAM1, RFC2, ACOX2, FKBP10, BRD4, DAPK3, NECTIN2, FAM110B, GALNT2, TRAF4, TMED9, CYP3A5, PTGIS, ITM2C, DLST, ANP32B, NR1I2, TRAPPC3, DOCK4, TUBB2A,
ITGB2, CTDSPL, CYP3A7, IL13RA2, WBP4, HOOK2, NUDC, F12, DUSP8, FBP1, FUT1, KIAA0040, LTBP2, PELI1, LAMC2, SFTPB, HOMER3, CASP7, HSPH1, CDC42BPA, TMPRSS4, KCTD12, GPX3, SRD5A1, ZYX,
CLDN3, ATF5, ADGRE5, PON1, CCNI, ABCG1, SEMA4C, MMP12, PTBP3, DEGS1, CDH17, ELF1, MAPK1IP1L, ATP6AP1, CD163, COPA, CTSZ, MSL1, TUBA4A, BGN, GFOD1, WDR7, MSLN, E2F3, MCOLN1

Link: https://ncbi.nlm.nih.gov/gene/124599
